Hydroxychloroquine Group Streptococcus Mononuclear GSE74235 3
Homo sapiens, Enrichr library RNAseq Automatic GEO Signatures Human

Study: GSE74235
Set type: genes differentially expressed between conditions of a GEO RNA-seq study

Up-regulated or higher (250):
A4GALT, ABHD12, ABHD4, ACACA, ACAT2, ACBD3, ACE, ACO1, ACOT4, ADAMDEC1, ADCY3, ADORA2B, AF165138.7, AICDA, AKR1C2, ALDH1L2, ALDH5A1, AMDHD2, ANKRD1, ANKRD9, ANXA4, ARB2BP, ARHGAP22, ARL6IP1, ARMC9,
ASAH1, ASPHD1, ATF5, BAALC, BHLHE40, BMAL2, C19orf48P, C9orf40, CA11, CAB39L, CABLES1, CAPG, CAV1, CAVIN1, CBS, CCL18, CCL7, CCNA1, CDK4, CDKN2B, CELSR1, CHAC1, COL4A2, CREBRF, CREM,
CTSH, CYGB, CYP1A1, CYP51A1, DBI, DCAF7, DHCR24, DHCR7, DOCK1, DUSP10, EBP, EEIG1, ELFN1, EMILIN1, ENTHD1, EOGT, EPB41L1, EPHX1, ERG28, FABP3, FADS1, FAH, FAIM, FAM114A1, FASN,
FDFT1, FDPS, FEN1, FOXD4L3, FRMD6, FRMPD2, FTH1P11, FUCA1, FZD8, GAL, GAS2L3, GCHFR, GDF15, GJB2, GJB6, GLO1, GMNN, GNPDA1, GPR137B, GPR153, GSDME, GTF2IRD1, HACD1, HAMP, HEBP1,
HEXA, HMGCR, HMGCS1, HOMEZ, HS1BP3, HS3ST2, HSD17B12, HSD17B14, HSD17B7, HTRA1, IDI1, IL36RN, INSIG1, INSM1, IRF4, KCNJ5, KCP, KEL, KIAA1210, KITLG, KLK1, KLK4, KRT78, LDLR, LMAN2L,
LRRC3, LSS, LYSET, MAP1LC3B, MAS1, MCM2, MCM6, MEP1A, MLPH, MMAB, MNT, MRGPRF, MSMO1, MVD, MVK, NAGLU, NANOS1, NANP, NCS1, NENF, NEU1, NME1-NME2, NRAS, NSDHL, NTAN1,
OLIG2, OSBPL1A, OSGIN2, P2RX7, P2RY10, PAEP, PDE4D, PDLIM4, PDXDC1, PEPD, PER3, PHGDH, PLD1, PLRG1, PMP22, PPARA, PPP1R16B, PRDM10, PRKAR1B, PRRC1, PSAT1, PTGFRN, PTGR1, PXDC1, PYCR1,
QPCTL, RAB3IL1, RAD51AP1, RAI14, RALA, RAPGEF5, RDX, RENBP, RET, RGL1, RGS20, RP11-295K3.1, RP11-309L24.4, RP11-613M10.8, RP11-849F2.7, RPL21P133, RPLP0P2, RPP25, RPS7P12, RPUSD2, RRAGC, RRAGD, RSAD2, RTN4R, S1PR2,
SC5D, SCAMP4, SCD, SCIN, SDS, SDSL, SEMA6B, SERINC5, SIAH1, SLC25A1, SLC25A43, SLC2A3, SLC38A6, SLC38A7, SLC6A9, SLC71A1, SMIM29, SNRPEP4, SPATS2L, SPINK1, SPRING1, SQLE, SREBF2, ST7, STAC,
STARD13, STUM, SYS1, TBC1D15, TCEAL4, TEAD3, TENT5C, TIPARP, TJP1, TLK1, TM4SF19-DYNLT2B, TMEM163, TMEM255A, TMEM51, TMEM97, TNFSF9, TRIM47, UBTD2, UCHL1, VEGFB, VWA5A, WDSUB1, WNK2, ZBTB12, ZNF704

Down-regulated or lower (250):
FNBP4, NXF1, SCN8A, ARHGEF19, NAIP, OLFML2A, DNAI4, FAM209A, EFHC1, PLA2G2D, PGM5P2, VILL, ARHGAP33, PGAP2, TIMM23B, ANXA9, RP11-159D12.5, LDLRAD2, PNISR, METTL17, WSB1, ZNF208, RP11-729L2.2, NEGR1, CFAP92,
SRSF6, RBMX, PLCB2, CCNL1, FO538757.1, IL17RE, COL11A2, CRYBG2, FAM229B, SULT1B1, WHAMMP3, SCART1, CCDC13, TRIM52, AMPD2, ZNF583, SUN1, AGAP7P, SMIM5, ADAMTSL4, ATXN7L2, THBS3, CLEC1A, MAPK8IP3, TTC21A,
ZNF337, FAM227B, DMRTC1B, RP4-673D20.3, FAAH, STK36, MUC21, ATP2B4, LPCAT2, ZNF665, FBXL22, ANO9, MAN2C1, CABP4, GTF2IP20, ACSM3, SUSD2, SNX18P3, ARGLU1, TMCO6, CYP2D7, NFYA, CHKB, CYP2T1P, NAA16,
HAUS5, MNDA, IGKV2D-30, CALHM5, ABCG1, SSPOP, FSD1, MS4A14, GRAMD2B, ZNF860, ENTR1, ZNF354B, HNRNPA1P70, CDKL1, AC138035.3, CDHR2, RBM39, CCDC191, ENPP2, CCDC57, NLRP1, RBM6, PPCDC, TLR4, CDK5RAP3,
SLC9A7P1, PCSK7, PCDH12, POPDC2, CTD-3092A11.3, LSMEM1, CHD3, STX16, SEPTIN7P2, RP11-34P13.15, TRIM61, C16orf86, MGAT4C, KRTCAP3, HCG27, CLEC7A, HSD17B8, RP11-347C12.3, AP1G2, EP400P1, CPXM1, CCDC159, TBX6, AHSA2P, EME2,
GPM6B, NFXL1, CIRBP, TASL, PLAGL1, DGAT2, ADCY4, PLEKHG6, ELF3, SOBP, ZNF692, MYO15B, MSH5-SAPCD1, TPCN1, SRPK3, CD226, AGER, ALOX12P2, H2AC20, KCNIP2, SLC29A1, CIROZ, PRODH, OVGP1, FANCD2,
DCHS1, TTC17, KIF15, MUS81, AFMID, GANC, RP11-62H7.2, ZRSR2P1, CHAD, DELE1, VASH2, GAPDHS, RCN3, CEL, KIFC2, RP13-104F24.3, DPEP3, MYO7A, FGL2, KCNJ6, SPAG8, KCNG1, ANKRD19P, RASSF4, ACAP3,
TSPOAP1, ARMC2, RHEBP2, CAPN3, VN1R2, BAIAP3, POU2F2, MUC16, DDX39B, PSMG4, RP11-693N9.2, SH2B1, RPS2P32, COL24A1, ACAD10, SCAND2P, RP11-315D16.2, PP2D1, PGGHG, C3orf18, WDR97, TRIM46, WASH6P, ZNF251, AOC3,
MSRB3, GLIPR1, MAPK11, CTC-326K19.6, HERC2P2, REEP6, TOP3B, TTC3P1, NPHP3-ACAD11, HOXB3, ATG16L2, C1R, BIRC2, C21orf58, MST1R, SLC26A8, PTPN3, ABCC2, ZMAT1, MYCBPAP, RSAD1, IGHV1-46, ADAM28, PMS2P10, ABCA2,
SPECC1, BEND6, TNFRSF10D, FBXW4P1, TLCD5, COL13A1, SIGLEC22P, IL18, RBM44, STIM2, ANKRD36BP2, TTN, CKAP2L, RPL6P27, NEB, TSPAN32, NDRG2, CALM2P2, AL365273.1, RP11-206L10.2, RPLP0P6, TLR2, SUOX, LYPD5, MICAL2
